Organism: Homo sapiens
Source: Harmonizome dataset LINCS L1000 CMAP Chemical Perturbation Consensus Signatures
Set type: small molecule perturbation
Association: gene-small molecule associations by differential expression of gene following small molecule perturbation
Measurement: gene expression by L1000 assay

Increased expression (228):
PEPD, PPP4C, TIPRL, GRTP1, RHBG, G0S2, SLC27A5, PROX1, GCKR, SIKE1, FPGS, CCDC85B, WASL, TFF2, FOXI1, ONECUT2, GRB2, MUC6, KIFC1, ASIC4, CHAT, BET1L, PSMD13, SPTB, AKIRIN1,
TMEM106B, TRIM31, SGTA, ARL6IP4, TFAM, ENG, CPN2, TRAF4, CYP4F2, UBE2W, MTF2, SCN2A, DDX3Y, MTTP, RIBC2, SDC2, AKR7A3, CIRBP, NCOA3, SLC6A20, ARSJ, EIF1AY, HCRTR2, GALNT8, APMAP,
GET1, ZNF768, REM1, TWF2, AIP, GSTZ1, CLDN18, TIMM17A, FZR1, CLDN14, EMILIN1, INTS15, H2AP, FKBP14, ALDOB, PAX3, POU3F2, DDX51, EMC9, HNF4A, SMARCD2, PPFIBP1, SPI1, COX7A1, ABCB8,
DLST, CACNA1B, CACNG5, SASH3, TSPAN5, DGKZ, CLASRP, PCDHGA10, KLHL27, ANGPTL8, LSG1, HS6ST1, HUS1, PSRC1, GPR37L1, TAF1, SNRPN, ADAM15, CDK10, ASGR2, CEND1, CEBPA, EIF2B5, PLEKHO1, APOA4,
PTGFR, RGS3, RAB31, FGF14, GRIN2C, ANAPC2, SNX11, RALA, LRRC40, ILKAP, ST7L, FZD8, UBE2I, PAX7, TFAP2B, FAM32A, PTPN21, MXD3, DYRK1B, MAPKBP1, MAGOH, STK11, EIF4A1, FOLR3, TMEM259,
TMPRSS6, CAV2, PPFIA4, TSSC4, GPR173, CCK, PRRC1, ABHD17A, GNG13, NTRK2, TM4SF20, GPATCH1, HP, MTMR6, KLHDC3, CDK1, PCDHGA1, REG1B, AVPR1A, EPO, ADAM9, SNCB, SMG1, KDM5D, WIPI2,
BMX, PCDHGA3, H1-10, DNASE1L2, ZNF12, LGI2, HPD, CAPZA2, FAABTP, FUBP1, NDST3, RAB14, REG3A, ATF5, H2AC18, PAPPA, C4BPB, IL3RA, SDHAF1, TOP2A, PGPEP1, HTR3B, ADRA1D, FGF7, C8G,
CMKLR1, DNMT3L, HBB, ATXN7L1, MMP10, ATP6V0A4, GPD1, OPCML, NSL1, MLXIPL, SYP, MFSD11, DGKQ, RNF7, GTF2H3, ABHD10, GRK2, MEGF9, HNF1A, P2RX3, TNKS2, GABRA1, PCDH9, FCN3, AHDC1,
GABRD, MAPK8IP3, SH2B2, S100G, NCBP2, E2F1, KNG1, TRABD, WTAP, PPIG, AGXT, F2, DUSP21, ZNF148, KIF22, SRPK3, ABCG5, EDA2R, HPR, TM4SF5, C8B, USF2, ZDHHC3, LMTK2, SPHK1,
ANG, XPNPEP3, RXRB

Decreased expression (198):
ARHGAP1, MYOF, IQGAP1, MAN2B2, ADGRG1, WNK1, LETM1, POLA1, PHC1, RBM6, PAAF1, ARAP2, AXL, NXPE3, KAT7, ARHGAP15, PIP4K2A, SATB2, ZC3HAV1, ZC3H4, KIF13B, TRIO, CARD8, TMEM140, AHNAK,
UPF2, CELF2, UBAP2, ACOX3, PLCE1, FHOD3, EPM2A, SEC31A, NCOA1, MCCC2, ERAP2, IARS1, SCUBE2, PARP6, ZFYVE26, LRBA, TAPBP, SLC35F2, TNS1, PPT2, NSD2, S100A10, EPOR, TADA2A, TECPR2,
SCRN1, LARP1, SYNE3, TRIP12, ANKS1A, ATM, DROSHA, CRTC3, SMC1A, PMEL, IGF1R, BMP2K, PRDX6, ARID5B, XPO7, RUNX1T1, KANK2, NOL9, OPTN, SLC7A1, FSTL1, FAM193A, TMEM258, SOHLH2, PKD1P1,
P2RY14, CDC16, HERC2, AHNAK2, DPH2, HK1, NPIPA1, CHD7, QDPR, PITRM1, SLCO2A1, CD53, HLA-DRB1, ACACA, ASXL2, MTM1, CD74, ACVR2B-AS1, DOCK2, RAP1GDS1, GUCY1A2, SRPK1, PGM1, AKR1B1, R3HDM1,
LRRK1, PLXNC1, PSMB9, RTN4, SMARCAL1, SLC22A5, FTO, FKBP11, PIK3CD, NELFA, GOLGA3, GNAQ, LARGE1, RCL1, HSPB1, BTN3A2, MNT, ARHGEF12, HABP4, AACS, IK, HLA-F, CNOT1, ELMO1, IRF1,
LEF1, FLOT1, RHOA, CHRDL1, ATXN7, HSPA1L, UBR4, PDZD8, USP9X, CCN3, CDK2, SORBS1, GSPT1, PLXDC1, IFIH1, ECPAS, SPINK5, ADAMTSL3, PAIP2B, TRAF3, FAM174B, NIBAN1, DHX57, MDC1, ARHGAP32,
WFS1, KLK6, CDH6, C3, ENDOU, DDX17, ATF7IP2, TEX11, RALB, ATXN2, HLA-B, SPG11, TARS1, FRZB, DHCR24, OSBPL10, FBXL7, HLA-C, CNIH3, IL2RG, RNF10, ALAD, CLIP1, HLA-DRA, PSIP1,
FLII, PLIN2, PDZRN3, FYCO1, MS4A2, AFF1, ZZEF1, TNFSF12, PRELP, PGAP4, C2CD3, JCHAIN, HSP90B2P, THSD4, KCNJ2, ALG13, SLC27A6, HUWE1, CDH1, RPAP1, FMO1, LTA4H, SPATS2L

Gene list: BRD-K07502463
